Organism: Homo sapiens
Source: Harmonizome dataset Carcinogenome Chemical Perturbation Carcinogenicity Signatures
Set type: small molecule perturbation
Association: gene-small molecule perturbation associations by differential expression of gene following small molecule perturbation
Measurement: gene expression by L1000 assay

Increased expression (71):
GPER1, DENND2D, ST3GAL5, MAMLD1, ALDOC, EPN2, TREM1, TLR4, WDR7, ADAM10, LYN, PRKCH, PMM2, LCN2, UBE2A, GTPBP8, KDM3A, DYNLT3, SCN3A, SSBP2, EPHA3, SLC11A2, NR1H2, ETS1, IKBKE,
PHKA1, NOSIP, INPP5A, CTXND1, SOX5, NLGN1, LRRTM2, GRM5, PARP4, EZH2, FLRT1, GRB10, AGAP1, SCG5, ADGRB3, INHA, TXNL4B, ENDOD1, POU3F2, MYO16, TPD52L2, TERT, TRIM13, RASSF8, CCNA1,
RFNG, PIK3C3, GTPBP2, LGALS3BP, FYN, TEX15, BIRC2, KIF11, SFTPB, ADRB2, HERC6, FCGR1A, FAIM, PGC, MTMR11, HDAC9, GPR17, SOX11, SLITRK3, MGP, TANC2

Decreased expression (47):
GOLT1B, CNDP2, ZNF586, ENOPH1, PCNA, ST6GALNAC2, IARS2, LDHD, TCTN1, ACAA1, USP6NL, MAP7, HMG20B, PRCP, PECR, FIS1, PPP2R5E, COPS4, LAMTOR3, TOR1A, PKIG, TM9SF2, PRPF4, CDK4, OXA1L,
GPR137B, ACLY, FBXO7, BPHL, ANAPC10, NQO2, LSM5, LRPAP1, NRIP1, FOS, PLEC, KLHL21, RABEPK, LIAS, ATP6V1D, JMJD7, DUSP11, MVP, KRT16, GSTM2, RNF4, LSM1

Gene list: CRCGN011_HEPG2_24H:K04
3-(p-chlorophenyl)-1,1-di?methyl?urea 4.93 um perturbation at 24 h in HEPG2 (Carcinogenome)
